Organism: Homo sapiens
Source: Enrichr library Sciplex Drug Perturbation Signatures 2025
Set type: genes differentially expressed after treatment with a drug or compound
Resource: https://jaspar.elixir.no/

Up-regulated or higher (498):
MYO16, ITM2B, RHOBTB3, PKIB, RPL39, DSCAM, MDGA2, DYNLL2, GNB2, RPLP0, MBNL1, CCT4, RPLP1, NT5DC1, PACS2, ACSL3, MBTPS1, FAF1, PRRC2C, SYT1, VEZF1, ELP4, TBC1D5, ATP1A4, MIDEAS,
YWHAB, TMBIM6, CSE1L, RAB28, PIGU, TTC3, PLXDC2, KRT8, SPIDR, TM7SF2, NAALADL2, RPL23A, MYO10, HLTF, PDPR, EXOC6, ATP6V1G1, HLCS, G3BP1, SACK1B, ACIN1, RPS19, PRPF8, NR2F2, RPL19,
PSMA7, SERF2, ARFGEF3, S100A10, BABAM2, SORCS1, HNRNPK, ATMIN, ZFPL1, SPECC1, SMARCA4, WDR47, DIP2A, PHF20, LOC112694756, ELK4, ZNF766, RBM3, AGO3, IGSF1, KRCC1, AK3, UBE2E2, EEF1A2, PHPT1,
RPL3, PI4KA, CALM1, MACROH2A1, PAXX, SKI, COXFA4, RPS2, LARP4B, FKBP4, RPL36, TTL, GNB1, BAZ2B, HSP90B1, STXBP5, SOX4, ZKSCAN1, FRAS1, COG7, ENSA, TRPS1, NIBAN2, MRPL13, CPEB4,
PRXL2A, MYO1E, SIN3A, TM9SF4, JARID2, THADA, HECTD1, SSBP2, CCND1, SMG1, ZFYVE16, MAPKAP1, RPL6, PA2G4, ATP5F1E, CLSTN1, ATRX, KAT6B, FOXN3, BCL11B, SDK1, GNA12, ADCY1, RPS9, GALC,
APLP2, SCD, SGCG, SP3, HM13, LTBP1, PAXBP1, RPL37A, DCDC2, GTF2IRD2B, PTPN12, TXN2, TSPAN14, PSMD8, RPL23, VAV2, TSC22D2, PDS5A, SNAP29, SLF2, MAN2A1, STC2, SCAF11, SIPA1L3, ANKRD11,
ATG7, ADAM2, PRIM2, EPN1, GPHN, RPL18, ELP2, PRPF3, EEIG1, ZFP36L1, NPNT, PRDX1, NSD3, PRKCZ, ABCA12, RPS25, COL4A5, INPP4B, LARGE1, AFG2A, PPIP5K2, CLASP2, FXR1, MSI2, SUMF1,
RPS27, PDZRN3, BPTF, BBX, HSPA5, TFAP2A, PARP4, RTN4, NHS, KCMF1, NHLRC2, FNDC3B, RUBCN, CAV1, LRCH1, KDM4B, RPS8, TTLL10, SPOP, VIRMA, RPL10A, CENPE, HSPA8, PSMD4, MAP3K13,
ATAD2B, CRCP, RC3H1, ASS1, RPS5, HMGN1, ST8SIA4, ZBTB4, SHANK2, GNB5, ASAP2, RNF121, UBE2E3, IQGAP1, MREG, HS3ST3A1, SBNO1, RHOD, RSL1D1, TRIP11, PDCD6IP, SLC1A5, CCSER1, ATXN1, CXXC5,
ABHD2, KDELR1, ZNF148, ST3GAL3, ANK3, ATP11C, GATAD1, EIF5, ALCAM, ENPP1, FAF2, SH3BP5, PCDH7, GSK3B, KDM5A, RPL15, RPL7A, RPL13A, PATJ, NDUFA2, RPL18A, KHSRP, GNAS, MZT2A, EDA,
SESTD1, MGA, STIP1, OSBPL10, CELSR2, EEF2, TMED9, ODF2, PTPN4, PABPC1, NUMA1, TCFL5, TMEM164, MED13, SLC38A1, PALS1, USO1, PRAG1, NRIP1, PTPRF, SEL1L, ARTN, UBL4A, EXT1, FAU,
AAK1, RERE, PKM, CSDE1, ARHGAP29, PTGR1, USP43, HS2ST1, HNRNPL, RALGAPA2, RPS18, RPL8, HDLBP, TET2, CD59, DDX24, CBFA2T2, ATP2B1, HACD2, EPS15L1, AP3B1, MYOF, DNAJC1, DSPP, SNRPD2,
VGLL4, IRF2BPL, ARF1, GNA14, H3-3B, MAPK3, SCAPER, MAML3, LAMP2, JADE3, EVL, SMAD3, SLC35D4, UBA52, RPL12, PHACTR2, ZNF708, LRP10, SMYD3, EMP2, KCTD3, TMEM18, GYS1, MEIS1, MAZ,
RRP1B, COL5A1, PPFIA1, STC1, RPL4, UBE2G2, EIF3B, KLHL36, BASP1, DOCK1, ZNF800, HRNR, RPS17, PRLR, CADM1, CALM2, ANP32A, UBN2, WWC2, CDYL2, TENM3, XRCC5, WDFY3, ZFP36L2, ARRDC1,
TFF1, RMND1, NHP2, PPM1E, PNKD, ZNF121, PUM3, KDM2B, APMAP, DSTYK, RPL28, PLOD2, DGLUCY, PBRM1, RAB11FIP3, TRIM33, STX16, MLPH, ARHGAP12, SSR1, DCPH1, TPT1, SYAP1, NECAB1, RPL11,
TM9SF3, BCL2, USP32, NIPSNAP1, BTBD9, CALCR, ITGB5, MBOAT7, DENND4C, ERBB4, COL12A1, SHROOM2, CNKSR3, ARHGDIA, ZNF83, MALRD1, GAPDH, MRPL20, IGFBP5, UBE2M, POLR1A, E2F3, ITPR2, GALNTL6, HIPK1,
SH3GLB2, OSBPL9, NCAM2, KPNB1, ATPAF1, KMT2A, PXDN, ASTN2, PSME4, NUCKS1, USP34, MAVS, BAZ1B, CASK, MTG2, ENO1, RPTOR, CORO1B, SEMA3C, XBP1, MYADM, ATP5MC2, FAM120A, RAB3GAP2, SEC13,
RBM8A, MXD4, SLC27A2, TOB1, SENP6, TACC1, TMEM64, ADAMTS19, EIF3H, ZNF254, AATF, RNF213, SLC7A2, PREX1, PHKB, RPS16, PLEKHM2, TMEM33, WAPL, RASGEF1B, NPEPPS, ERBB3, SYNE2, REV3L, PIGT,
ACTR2, GTPBP4, LPGAT1, NOD1, PTMS, WASL, SLC30A5, CUL3, ITGA2, TNRC18, BRIP1, NACA, GCC2, S100A11, PCNP, RPL35, FUT8, TFF3, MAGED2, NDUFS8, RPL34, RPS7, SRRM1, NRG3, RPS3,
SRSF7, XIAP, UHMK1, BRD9, SOS1, HSP90AA1, ZFAND6, PSMD6, SYT10, MBIP, NBPF15, U2SURP, AREG, TTC28, PPP1R12A, RABEP1, LUC7L3, CMBL, CHURC1, PAWR, OPA3, ZNF91, SULF2

Down-regulated or lower (498):
FAM149B1, RNASE7, MRPS27, TEX2, NIPBL, TMEM120B, NUDCD1, CHD6, MPP7, DTNA, MIB1, RAB7A, SEC11A, CLDN3, RPS6KB1, XPO1, PMEPA1, PRKCE, INTS8, IFI6, ADAM17, R3HDM1, SPG7, TUBD1, MEF2A,
FOXO3, AKAP10, ADGRG6, FBXO34, CCNI, CDK5RAP2, ARRB1, PIAS1, PTRH2, FGF13, ZNF207, PIP5K1A, NUMB, GINS1, TCF7L2, MED12L, PLOD3, PKP4, MAP7, DDX56, XRCC6, ACBD6, EZH2, UBAP2, SPRED2,
PLCB1, PACS1, PIK3CB, MZT2B, CA12, WEE1, CNOT10, SBF2, MROH1, TTF2, CABIN1, ZBTB43, SND1, CYP20A1, RAPGEF2, SYTL2, NSMCE2, FN1, CHCHD3, SEMA3B, UNC45A, MKI67, RPRD2, PPP1R12B, CDKAL1,
PAPSS2, INO80, AP1S3, EZR, EPHA4, RABGAP1, AOPEP, LRP1B, FGD4, SPTBN1, RGS3, TARBP1, FANCA, LYPD6, MYBL2, TUBA1B, TBC1D9, SPG11, RNF34, HUWE1, LATS2, SPTAN1, JMJD1C, FLNB, TDG,
ALMS1, ENAH, HERC1, P4HB, CLIC4, CLTC, MYO1B, BMAL2, RTN4RL1, BCAS4, AGPAT5, TAMM41, CLIC1, EMC10, FOXK1, LAMP1, APPBP2, TNRC6B, TPM4, TOP1, CRK, AUTS2, TMEM150C, WASHC5, RALGDS,
SHROOM3, RNF19A, HDAC2, NEBL, MGLL, DIAPH1, UGDH, RPS11, CYBA, SACK1H, ASH1L, KDM5B, NRCAM, TSPAN15, STYXL1, RDH11, GTSE1, FZR1, PBX1, SLC24A3, GTF3C2, RPS21, CSPP1, CBFB, VMP1,
RPL29, PARD3, NIPAL2, HNRNPF, ARIH1, SLTM, LGMN, FTO, DCAF1, ABCC5, MIA3, LGALS3BP, BLTP3B, PUS7, DHCR7, CBX3, HIP1, AFF1, CD151, DRC8, GNAQ, BCR, RNF111, TSLIG1, GPC6,
UBE2R2, ATM, DSTN, SAP30BP, ARID4B, SELENOS, TPBG, KPNA1, WDR37, YWHAE, ARIH2, COL18A1, SRPK2, DDX6, RAD9A, CNOT4, UNK, PICALM, FOXK2, RAB10, MECP2, SGO2, MAP3K1, SLC35E1, SETX,
TPX2, DAPK3, RAPGEF1, CEACAM5, RAP1A, DHX32, NT5C2, APOD, BID, NCOR2, DNAJC7, DDOST, SRPK1, GRHL2, PPP2CB, PTPRG, DYNC1H1, CLN6, KIAA1671, GCN1, WDR20, DHDDS, EEF1D, RAB1A, PCNX4,
USP48, DHX15, SNTB2, PPP6R3, SKA2, KRT19, BCAS3, BRD8, PPP3CA, DMTF1, ELAPOR1, FLOT1, VPS13B, LTO1, UQCRC2, GREB1L, ENOSF1, TMCC1, WDR45, UBE2D2, ZC3HAV1, CHST15, RNF138, MYH14, CCT3,
MARK3, PRP4K, STX6, PGLS, CCNY, ZMYM2, LMNA, CLDN7, MYO1D, FHIT, KRT18, TBL1XR1, AZIN1, FBXW11, PLEKHA5, DOCK7, EPCAM, CDK17, BTRC, SPIRE2, CD58, KIF5B, ASCC2, DIDO1, ATP5MF,
PGCKA1, NDUFS1, UBR3, FARSB, ZC3H7A, SENP5, TAF3, PPM1G, ICA1, GTF2IRD1, BTAF1, AK1, PLXNA4, UBE2K, APBB2, UTP4, TRIO, AGAP1, RTF1, CDYL, TANC2, EIF4G1, NRAS, MIS18BP1, TPR,
PIK3R1, ARID2, PARD6B, IL17RA, ORC5, CSRP1, CAB39, PRDM4, EIF2AK3, RBM14-RBM4, TRIM37, ITGAV, MAP4K4, SCAI, IGF1R, DNAJC5, MYBL1, ASCC1, USP25, DNAJB1, HIBCH, KIF4A, ELF2, VTI1A, AGR2,
GATAD2A, UBR4, PTK2, SPC24, NR6A1, AGO2, KAZN, UPF1, MRTFB, SKP1, LURAP1L, LIMD1, SPOPL, PPP1R13B, CGN, ESRP1, NCOA3, REST, GSE1, MAP4K5, CAMSAP2, RDX, ZHX3, ILF2, MYH9,
WWTR1, RSBN1L, HIF1A, DYNC2I2, ZCCHC7, NBEAL1, ZBTB35, RALY, PPM1D, SHMT1, ASAP1, KIF2A, MSL2, NTMT1, SLC12A2, WWOX, BTBD7, PIEZO1, SLC35B1, MCM4, TTC7A, GFPT1, RAI1, H4C3, CFAP44,
NUP54, SPCS3, RHPN2, ANXA7, KIF14, ZNF106, MAP2K4, FAM120C, SPATS2, CAPNS1, EIF5B, ANAPC5, BRF1, PTBP2, ASCC3, PTPN18, SRP68, NHSL1, SLMAP, MXD1, NOL4L, IFI27, CLASP1, ARF4, CACNG4,
RPL35A, POTEF, G3BP2, SIPA1L1, CMTM4, UBR2, PHB1, IRF3, KSR2, PKN2, GALNT10, PTTG1IP, RSRP1, CCNT2, THRAP3, GNPDA1, PSD3, FRYL, ARHGAP24, INVS, HILPDA, NDUFB6, SPICE1, CHLSN, CDH15,
TRAPPC9, RANBP17, LLGL2, KLHL28, ABTB2, B3GAT3, HSP90AB1, MYCBP2, D2HGDH, G2E3, CYFIP1, SMARCB1, H2AC6, DKK1, ILF3, VOPP1, ZDHHC7, RAD51C, LDLRAD3, BAZ1A, STARD13, SET, DLG5, ZNRF3, SVIL,
SUPT4H1, SP100, ALDH7A1, CDK13, ZFP64, HS6ST3, MYO9B, ATAD2, ESR1, HNRNPA1, KIF2C, EMCN, GFRA1, ABL1, STXBP3, ERH, XRN2, XYLB, JUP, SYCP2, RABGAP1L, RBBP6, SPPL2A, UBAP2L, SINHCAF,
ZNFX1, MRPS34, BMP7, KANSL1L, SERINC5, CLINT1, RIN2, RAB2A, RPL7, SHISA9, SMC4, UBQLN1, DLGAP5, LRBA, TUFM, WDR26, TOP6BL, GDNF, TRAFD1, PITPNC1, NMD3, LRRFIP1, NRP1

Gene set: MCF7 PD98059 100NM 24H
